# Neonatal Pulmonary Artery Banding GSE159969 1

Organism: Mus musculus
Source: Enrichr library RNAseq Automatic GEO Signatures Mouse
Set type: genes differentially expressed between conditions of a GEO RNA-seq study

Up-regulated or higher (250):
Rmnd5a Ubxn10 Mtcp1 Egf Ntm Jarid2 Plekha6 Map2 Aox1 Gm28036 Tmx1 Hlf Fnbp1 Zfp972 Abcc9 Vegfd Veph1 Pih1d2 Kcnj3 Lmbr1 Phactr3 Klhl32 Ncf1 Kat6b Ppil6
Zfp791 Kcnb1 Plekhh1 Asah2 Zhx3 Adgrl2 Lingo3 Klhl24 Kansl1l Dock9 Nudt4 Sema3a Slfn5 Kif26a Itpr2 Gpr22 Emilin2 Lhx6 Atf7 Rigi Dyrk1b D3Ertd751e Mylip Avpr1a Sesn3
Kdm5c Rasef Tnfrsf25 Fgd4 Tbx5 Csgalnact1 Hspa12a Gm17655 Mpped2 Itpr1 Lig4 Gnaq Scaper Cflar Pdzrn4 Dop1b Ltbp1 Add3 Atp11c Nxpe4 Slc44a5 Kdm6a Plekha5 Col4a3 Synpo2
Stat5a Deptor 2610008E11Rik Kctd12 Robo2 Ktn1 Baz2b Plppr5 Pde7b Trmt1l Ret Ky Rgs6 Lsamp Ghr Atp6v1g2 Atp2a2 Elovl5 Corin Nova1 Serinc5 Cc2d2a Cux2 Sort1 Ppm1k
Plxnb3 Slc36a2 Gng7 Dtx1 Arhgap29 Rftn2 Mylk4 Zfp266 Aqp4 Adamts7 Ppp4r1l-ps Gramd4 Rasa1 Slc7a1 Zfp397 GM20425 Pgcka1 Tmc3 Trdn Cntn2 Fyco1 Zfp1006 Cacnb2 Rab42 Zyg11b
Ankrd44 Sdk2 Gm10643 Rap1gap2 Nr1d2 Gpr155 Zkscan7 Itih5 Slfn8 Ccdc141 Ptgfr Ephb1 Tppp Aff1 Cmya5 Sorcs2 Atp11b Dll1 Entpd5 Ces1d Fgf13 Map2k6 Pdgfra Dipk2b Gk5
Ank2 Sned1 Pi15 Lamb3 Phkg1 Psd3 Zeb2 Epha4 Gm14890 Stxbp6 Slc22a23 Nfia Osbp2 Rgs17 Gucy1a1 Kmt2e Il17rd Tfdp2 Myo5c Trp63 Asb15 Mlh3 Spta1 Per3 Prkd2
Dock10 Mynn Pcdh15 Ablim2 Col6a6 Fitm2 Zfp811 Zfp874b Camk1d Egflam Pik3r6 Unkl Caskin1 Lrrn1 Pde4d Zfhx3 Rsbn1l Etv1 Zfp423 Rnf150 Abca1 Lrmda Txlnb Sytl4 Zfp160
Phf21a Tmem44 Pitpnc1 Tgfbr3 Pm20d1 Drd2 Antxr2 Ptpn3 Wnk1 Clasp1 Castor2 Stard9 Senp7 Trim24 Arhgap26 Frmd4a Rreb1 Nt5c1a Smtn Itgb6 Iqgap2 Tnxb Phf8 Cfap251 Rasal2
Aldh1l2 Hrc Neo1 Kcnd2 Ice1 Rapgef5 Nlrp9b Acrbp Cubn Wif1 Rbfox1 Plppr4 Sos2 Sh3d19 Paqr9 Abca6 Myo6 Ccr9 Slc26a3 Thsd4 Scn4a Fbxl7 Gal3st2c Art1 Abca9

Down-regulated or lower (250):
Acta1, Actg2, Adam9, Adamts20, Adamts8, Adamtsl5, Agfg1, Ankrd1, Anxa2, Ap1s1, Ap1s3, Aprt, Arhgdig, Arl2, AW551984, B3gnt5, Banf1, Bdh1, Bex1, Bex3, Bop1, Capg, Casq1, Cavin3, Ccl2,
Ccn1, Cd63, Cdr2, Chchd2, Chchd4, Cidea, Clu, Cmtm7, Cnn1, Cnn2, Col12a1, Cox6a1, Csrp1, Csrp3, Ctsz, Ddah1, Ddx3y, Degs1, Des, Dffa, Dhps, Dohh, Dok7, Dus2, Dynll1,
Ears2, Ece2, Eef1e1, Eif1a, Eif2s3y, Eif4a1, Eno1, Epdr1, Etv4, Fads3, Fam162a, Fam20c, Fbxl6, Fdx2, Fhl1, Fkbp11, Fstl3, Gabrb3, Gadd45b, Gadd45g, Gas6, Gemin7, Gfer, Gm11627, Gm13292,
Gm17084, Gm2956, Gm3002, Gm9843, Gpc1, Gpr176, Gpr39, Grhpr, Gtpbp3, Guk1, Gyg1, Hbegf, Hilpda, Hmox1, Hprt1, Hspa1l, Hspb1, Hspbp1, Jpt1, Kcnj4, Klhl40, Klrg2, Kremen1, Krt18, Krt19,
Krt8, Krt80, Lamc2, Lamtor3l, Ldha, Lgals3, Lhpp, Lmcd1, Lrp8, Maea, Maff, Mapk4, Mapkapk2, Marchf3, Mfge8, Mgarp, Mgat5b, Mif, Mgat1, Mrpl12, Mrps18b, Mt1, Mt2, Mybpc2, Myh7,
Myh8, Myl9, Nacad, Ndufa2, Ndufs7, Nhp2, Nipal2, Nkain1, Nkd2, Nme1, Nmnat3, Nmrk2, Nppa, Nppb, Ntmt1, Nudt19, Odc1, Otulin, P3h2, P4ha1, Pcbp4, Pdlim3, Pfkl, Pfkp, Pgam1,
Pgk1, Phlda3, Pin1, Pla2g4a, Plp2, Plpp2, Polr3h, Ppia, Ppie, Ppp1r3g, Prg4, Prmt1, Prmt2, Prrx2, Psmb4, Ptgds, Ptgis, Pycr3, Qsox1, Rabac1, Rack1, Rasl11b, Rbp1, Renbp, Rnd1,
Rnf225, Rpl18, Rpl27, Rpl36al, Rpl37, Rplp1, Rps15a, Rps16, Rps21, Rps27a-ps3, Rps4l, Rpsa, Sap30, Saysd1, Scube2, Sema3b, Septin6, Serpine1, Spp1, Shb, Shc4, Shisa3, Shisa4, Slc16a3, Slc16a6,
Slc2a1, Slc38a4, Slc39a11, Slc8a2, Smpdl3b, Smyd2, Snap47, Sprr2a2, Spsb4, Srm, Srxn1, Syngr1, Synm, Synpo, Sypl2, Syt12, Tceal7, Tceal9, Tent5b, Tgfb1i1, Tgm2, Timm13, Timm22, Timm50, Timm8a1,
Tinagl1, Tm4sf1, Tmco4, Tmem176b, Tmem53, Tnc, Tnfrsf12a, Tnfrsf9, Tpi1, Tpm2, Trim47, Tspan9, Tspyl5, Tuba1a, Tubb2a, Tubb2b, Tubb3, Uap1l1, Uba52, Uck2, Uckl1, Upp1, Yars2, Zfp968-ps, Znrd2

Study: GSE159969
